CRCGN016_MCF10A.WT.HP_24H:M14
Homo sapiens, Harmonizome dataset Carcinogenome Chemical Perturbation Carcinogenicity Signatures

benzo(b)fluoranthene 32.93 um perturbation at 24 h in MCF10A.WT.HP (Carcinogenome)

Set type: small molecule perturbation
Association: gene-small molecule perturbation associations by differential expression of gene following small molecule perturbation
Measurement: gene expression by L1000 assay

Increased expression (31):
- PPARG (peroxisome proliferator activated receptor gamma)
- CXCL2 (C-X-C motif chemokine ligand 2)
- AGR2 (anterior gradient 2, protein disulphide isomerase family member)
- CDCA4 (cell division cycle associated 4)
- CXCL3 (C-X-C motif chemokine ligand 3)
- FGFR4 (fibroblast growth factor receptor 4)
- RALA (RAS like proto-oncogene A)
- EPHB2 (EPH receptor B2)
- COMP (cartilage oligomeric matrix protein)
- RTN2 (reticulon 2)
- GRB10 (growth factor receptor bound protein 10)
- ADO (2-aminoethanethiol dioxygenase)
- HBA1 (hemoglobin subunit alpha 1)
- GPATCH8 (G-patch domain containing 8)
- WIF1 (Wnt inhibitory factor 1)
- CLBA1 (clathrin binding box of aftiphilin containing 1)
- TIPARP (TCDD inducible poly(ADP-ribose) polymerase)
- MYL11 (myosin light chain 11)
- NFATC3 (nuclear factor of activated T cells 3)
- IGF2 (insulin like growth factor 2)
- TNNT3 (troponin T3, fast skeletal type)
- CCNE1 (cyclin E1)
- FERMT1 (FERM domain containing kindlin 1)
- GPX2 (glutathione peroxidase 2)
- HRC (histidine rich calcium binding protein)
- NUCB2 (nucleobindin 2)
- IL13 (interleukin 13)
- UNC13D (unc-13 homolog D)
- FANCE (FA complementation group E)
- ACTA2 (actin alpha 2, smooth muscle)
- MMP23B (matrix metallopeptidase 23B)

Decreased expression (14):
- TUBB6 (tubulin beta 6 class V)
- HMG20B (high mobility group 20B)
- KRT14 (keratin 14)
- HEATR1 (HEAT repeat containing 1)
- PSIP1 (PC4 and SRSF1 interacting protein 1)
- SGK1 (serum/glucocorticoid regulated kinase 1)
- SPRED2 (sprouty related EVH1 domain containing 2)
- CIAPIN1 (cytokine induced apoptosis inhibitor 1)
- MT1X (metallothionein 1X)
- ANXA2 (annexin A2)
- CSRP1 (cysteine and glycine rich protein 1)
- MICAL3 (microtubule associated monooxygenase, calponin and LIM domain containing 3)
- MLF2 (myeloid leukemia factor 2)
- NLGN1 (neuroligin 1)
